BD-58-PW57_10uM
Homo sapiens, Harmonizome dataset NIBR DRUG-seq U2OS MoA Box Gene Expression Profiles

Dose=10uM, Carbonyl Cyanide m-Chlorophenyl Hydrazone (Novartis, 2603)

Link: https://pubchem.ncbi.nlm.nih.gov/compound/2603
Set type: drug perturbation
Association: gene-drug perturbation associations by differential expression of gene following drug perturbation
Measurement: gene expression by RNA-seq

Increased expression (160):
MRPL13, EIF4EBP1, RPL3, RACK1, RPL13A, RPS2, RPL4, SERF2, NOP53, EEF1D, FTL, ITGB5, RPL15, ITM2C, ID3, SLC25A39, RPS18, EIF1, BEX2, CTSB, HDAC5, PYCR1, SQSTM1, RPL8, FTH1,
SLC25A6, RPL29, RPL28, RPS5, RPL7A, GDF15, EEF1A1, RPL9, RPL19, RPLP1, LARP6, RPL18, ATF4, RPL12, RPLP2, SCG5, RPSA, RPS19, TPT1, RPL26, TRIB3, CEBPD, MT1E, RPL23, NBEAL1,
IMPDH2, SLC1A5, KISS1, ATP6V0B, RPL37, ID1, UPP1, CCDC85B, RFNG, PCK2, ALKBH7, CD44, EIF3L, RPS8, DDIT3, MIMS2, TNFRSF12A, RPS4X, RPL18A, HMGA1, TMEM147, TIMP1, CLEC11A, OSCAR, IL18,
RPL36, SUN3, LY6E, YPEL3, APRT, NSMF, MIF4GD, EEF1B2, ETNK2, SFTPA2, MZT2B, TMEM134, RPL35A, CST7, VGF, RPL10A, NPC2, PHB2, DHRS3, MYL12A, OLAH, VEGFB, RPL5, EIF3F, PHGDH,
RSL24D1, NUPR1, SH2D5, GRINA, EEF1G, SMAGP, DDX41, CEBPB, GIT1, RPS11, JSRP1, RHOC, NNMT, METRN, CLDN1, RPS15, MMP9, CLCNKA, ATRAID, YBX3, RPL14, ABHD14B, JDP2, CDC42EP1, DUS1L,
ATP5MC2, RPS9, ITGA3, DDIT4, MAL2, TRIP6, IRAK1, GRN, GABARAP, DGAT1, RPS13, PGLS, GUK1, WDR45, SPRR2D, ROBO4, COL13A1, EIF3K, HSD17B14, TRAPPC6A, RPS24, AMIGO2, ZNF358, SAPCD2, TOB1,
PFDN5, RPL27A, CAPN6, HDAC9, TOMM20, UBALD2, BLOC1S1, VIM, NPM3, MZT2A

Decreased expression (143):
DHRS2, TUBB, KRT75, JPT1, ANXA2, TUBB4B, TPM1, RRM2, PRDX1, MYL6, KRT17, TMSB4X, TUBA1B, MAGED1, CPA4, REXO2, S100A10, TFDP1, HNRNPD, S100A2, STMN1, GLS2, CXCL14, HNRNPAB, TPI1,
PCLAF, AP1M2, MRPL14, HSPB1, PDLIM1, PSMD2, COTL1, SCD, AP2M1, BIRC5, PSMC3, DNAJB1, XRCC6, UBE2C, ATOX1, RRP36, CENPM, HNRNPA2B1, DTYMK, HSP90AB1, RAN, RBM3, TUBG1, HDGF, FADS2,
VPS72, PDXK, LOC112694756, PGK1, CAVIN1, CCT7, SNRPA, TGFBI, PFDN1, YBX1, PDZD2, RAB7B, STRA6, PSMD8, ERG28, CNN3, ENO1, PTMA, VCP, WNT11, HNRNPM, CIRBP, NOL12, ADRM1, RBM14-RBM4,
CD70, MAB21L4, RARRES2, PDLIM4, TUBA3C, PUF60, L1CAM, SAFB, MICA, POLR2L, MAGEA1, DNAJA1, THY1, MARCKSL1, ATP5PF, TOP2A, DHCR24, PLEKHG3, MELK, RBM10, DEF8, PSMB5, CLPTM1L, RAB11FIP4, EDN2,
DENR, CALM2, PPM1G, KCNJ3, TK1, DNAJC5, ELAVL1, SRSF3, DYNLL1, TCP1, CALB2, TUBB2B, NAA38, TUBA1A, NES, CHCHD2, TIMM8B, CYCS, CRABP2, COL1A1, CALM1, FUS, MTCH1, SNRPG, KRT10,
SRSF2, LDHA, APOBEC3B, DNAJC8, POLA2, POP7, UBB, MCM3, SF3B5, FDFT1, PHLDA1, GINS2, KPNB1, FRMD5, GSTM4, CEMIP2, TALDO1, EIF5AL1
